Organism: Homo sapiens
Source: Enrichr library LINCS L1000 Chem Pert
Set type: genes differentially expressed after treatment with a drug or compound
Resource: https://clue.io/

Up-regulated or higher (85):
ABCD1, ACO2, ADAMTS7, ADCY2, ADRA2A, AGTR1, AGTR2, ALDH6A1, ALG12, APAF1, ARFGAP1, ARHGAP19, ARHGAP33, ARHGAP35, ATP2B3, ATP2C1, ATP6V0A1, ATP6V0B, BBIP1, BCL6, BCR, BMAL1, CALU, CCDC181, CCND3,
CDC45, CEP76, CERS4, CHD8, CHRNB1, CNOT7, CPD, DCAF8, DDB1, DDX27, DICER1, DPT, EID1, ELK1, ELOVL2, EN1, GNL3L, GP2, GREM2, GRN, HHEX, HNRNPA3, ICAM1, INHBE, IPPK,
ITCH, JUN, KLK13, KNL1, LHCGR, LY75, NTRK2, PATJ, PAX4, PAX8, PDE4DIP, PLCB3, PLCE1, PMAIP1, POU3F2, PPAN, PRKG1, PWP1, RPP38, RRAGA, RTN3, SGCB, SLC25A46, TCF12, TGM2,
TOR1A, ZNF132, ZNF821, ZNF839, ZNF84, ZNRF4, ZWILCH, ZWINT, ZXDB, ZXDC

Down-regulated or lower (84):
AAK1, ADRA1A, ANKRD10, ANKRD36BP2, ARHGDIA, ARPP19, ATP2C1, ATP6V0E1, ATP6V1D, BAZ2A, BMP3, BNC2, CASKIN2, CCHCR1, CCL18, CDC42, CDT1, CEP104, CHIC2, COG7, CTRB2, DNTTIP2, DSG2, EFCAB11, EIF2B3,
EIF4B, ELF5, EP300, ERC2, FAT1, FKBP4, HSPH1, HTR3A, IGHM, IL16, KLHL21, LOC440434, MAP2K3, MBNL1, MSX1, MYDGF, NQO2, NRAS, NRP2, NUS1P3, OARD1, PLOD2, PLP1, PLS3, PLSCR2,
PLSCR4, PLVAP, PLXDC1, PLXNA1, PLXNB1, PODXL, POLR3F, PPP1R14B, RECK, RFPL2, RFX1, RNASEH2A, RPL18, SIKE1, SLC22A1, SLC29A1, SLC30A10, SLC38A6, SLC38A7, SLC3A2, SNAPC3, SOD2, SPINK2, SPN, SPPL2B,
SQLE, SRC, SRPK3, SSTR3, STK39, STX1A, TP53BP1, UBR7, ZNF586

Gene list: CPC006 TYKNU 6H-BRD-K71726959-122.55
